Organism: Homo sapiens
Source: Enrichr library LINCS L1000 Chem Pert
Set type: genes differentially expressed after treatment with a drug or compound
Resource: https://clue.io/

Up-regulated or higher (60):
- ABR (ABR activator of RhoGEF and GTPase)
- APLNR (apelin receptor)
- APOOL (apolipoprotein O like)
- ASS1 (argininosuccinate synthase 1)
- ATXN10 (ataxin 10)
- BCL10 (BCL10 immune signaling adaptor)
- BIRC5 (baculoviral IAP repeat containing 5)
- BRD3OS (BRD3 opposite strand)
- CA12 (carbonic anhydrase 12)
- CCDC91 (coiled-coil domain containing 91)
- CCND2 (cyclin D2)
- CCR9 (C-C motif chemokine receptor 9)
- CDC14A (cell division cycle 14A)
- CDH6 (cadherin 6)
- CLDN7 (claudin 7)
- CNOT3 (CCR4-NOT transcription complex subunit 3)
- CNOT8 (CCR4-NOT transcription complex subunit 8)
- CTDP1 (CTD phosphatase 1)
- CYLD (CYLD lysine 63 deubiquitinase)
- DCAF11 (DDB1 and CUL4 associated factor 11)
- DECR2 (2,4-dienoyl-CoA reductase 2)
- DNAJB2 (DnaJ heat shock protein family (Hsp40) member B2)
- DOCK6 (dedicator of cytokinesis 6)
- DTL (denticleless E3 ubiquitin protein ligase adapter)
- ESYT1 (extended synaptotagmin 1)
- ETAA1 (ETAA1 activator of ATR kinase)
- FGA (fibrinogen alpha chain)
- GALR2 (galanin receptor 2)
- GMFB (glia maturation factor beta)
- HUNK (hormonally up-regulated Neu-associated kinase)
- HUS1 (HUS1 checkpoint clamp component)
- IDUA (alpha-L-iduronidase)
- IFI44L (interferon induced protein 44 like)
- ITGA2 (integrin subunit alpha 2)
- ITGB5 (integrin subunit beta 5)
- KIF18B (kinesin family member 18B)
- LMX1B (LIM homeobox transcription factor 1 beta)
- MAP7 (microtubule associated protein 7)
- MARS1 (methionyl-tRNA synthetase 1)
- MEAK7 (MTOR associated protein MEAK7)
- NAXD (NAD(P)HX dehydratase)
- NOS2 (nitric oxide synthase 2)
- NOTCH1 (notch receptor 1)
- NPHS1 (NPHS1 adhesion molecule, nephrin)
- NTRK2 (neurotrophic receptor tyrosine kinase 2)
- NTS (neurotensin)
- OR10J1 (olfactory receptor family 10 subfamily J member 1)
- PGAM1 (phosphoglycerate mutase 1)
- PROM1 (prominin 1)
- PSORS1C2 (psoriasis susceptibility 1 candidate 2)
- SLC27A3 (solute carrier family 27 member 3)
- SMC1A (structural maintenance of chromosomes 1A)
- TAF1A (TATA-box binding protein associated factor, RNA polymerase I subunit A)
- TBC1D1 (TBC1 domain family member 1)
- ULK2 (unc-51 like autophagy activating kinase 2)
- ZSCAN2 (zinc finger and SCAN domain containing 2)
- ZSCAN5A (zinc finger and SCAN domain containing 5A)
- ZSWIM1 (zinc finger SWIM-type containing 1)
- ZWILCH (zwilch kinetochore protein)
- ZWINT (ZW10 interacting kinetochore protein)

Down-regulated or lower (27):
SNTB2, ACTL8, BID, BRD4, CCHCR1, NUDT21, PLXNA1, GSTZ1, RECK, GATA3, ALPL, DNAI2, AMPD1, CCDC33, REX1BD, KDSR, GCAT, CD4, ADK, CCDC40, ESR1, ECHDC1, ASMT, SEC61A2, BABAM2,
CTTN, COL1A1

Gene set: CPC006 HT29 24H-srt-1720-11.1
